BRD-K91145395_-666_HT29_6.0_h_10.0_um
Homo sapiens, Harmonizome dataset LINCS L1000 CMAP Signatures of Differentially Expressed Genes for Small Molecules

Set type: small molecule perturbation
Association: gene-small molecule associations by differential expression of gene following small molecule perturbation
Measurement: gene expression by L1000 assay

Increased expression (72):
- CAB39 (calcium binding protein 39)
- RELB (RELB proto-oncogene, NF-kB subunit)
- SLC20A1 (solute carrier family 20 member 1)
- HMGCS1 (3-hydroxy-3-methylglutaryl-CoA synthase 1)
- LAMC2 (laminin subunit gamma 2)
- CD58 (CD58 molecule)
- NFKBIA (NFKB inhibitor alpha)
- NOTCH2 (notch receptor 2)
- APOBEC3B (apolipoprotein B mRNA editing enzyme catalytic subunit 3B)
- MICAL2 (microtubule associated monooxygenase, calponin and LIM domain containing 2)
- COL10A1 (collagen type X alpha 1 chain)
- SMAD3 (SMAD family member 3)
- FOSB (FosB proto-oncogene, AP-1 transcription factor subunit)
- ACSL3 (acyl-CoA synthetase long chain family member 3)
- KCNN4 (potassium calcium-activated channel subfamily N member 4)
- IER5 (immediate early response 5)
- BIRC3 (baculoviral IAP repeat containing 3)
- DSP (desmoplakin)
- F2RL1 (F2R like trypsin receptor 1)
- GRAMD2B (GRAM domain containing 2B)
- CD9 (CD9 molecule)
- SFN (stratifin)
- KLF9 (KLF transcription factor 9)
- MYO10 (myosin X)
- MT2A (metallothionein 2A)
- PLAU (plasminogen activator, urokinase)
- TNFAIP3 (TNF alpha induced protein 3)
- ATP2B1 (ATPase plasma membrane Ca2+ transporting 1)
- AREG (amphiregulin)
- ASAP2 (ArfGAP with SH3 domain, ankyrin repeat and PH domain 2)
- RHOF (ras homolog family member F, filopodia associated)
- ARHGEF2 (Rho/Rac guanine nucleotide exchange factor 2)
- DDR1 (discoidin domain receptor tyrosine kinase 1)
- CDKN1A (cyclin dependent kinase inhibitor 1A)
- MAPK6 (mitogen-activated protein kinase 6)
- NAB1 (NGFI-A binding protein 1)
- ITPRID2 (ITPR interacting domain containing 2)
- ANO1 (anoctamin 1)
- TNFRSF10B (TNF receptor superfamily member 10b)
- WSB2 (WD repeat and SOCS box containing 2)
- CA1 (carbonic anhydrase 1)
- CSGALNACT1 (chondroitin sulfate N-acetylgalactosaminyltransferase 1)
- SDC4 (syndecan 4)
- CLIP1 (CAP-Gly domain containing linker protein 1)
- PLAUR (plasminogen activator, urokinase receptor)
- NAMPT (nicotinamide phosphoribosyltransferase)
- KLF4 (KLF transcription factor 4)
- FOSL1 (FOS like 1, AP-1 transcription factor subunit)
- EMP1 (epithelial membrane protein 1)
- PPARD (peroxisome proliferator activated receptor delta)
- STX1A (syntaxin 1A)
- EGFR (epidermal growth factor receptor)
- SLC7A11 (solute carrier family 7 member 11)
- ITGAV (integrin subunit alpha V)
- SPATS2L (spermatogenesis associated serine rich 2 like)
- COMP (cartilage oligomeric matrix protein)
- LAMA3 (laminin subunit alpha 3)
- CXCL8 (C-X-C motif chemokine ligand 8)
- EMP3 (epithelial membrane protein 3 (MAM blood group))
- PTP4A1 (protein tyrosine phosphatase 4A1)
- INPP1 (inositol polyphosphate-1-phosphatase)
- LAMB3 (laminin subunit beta 3)
- RCAN1 (regulator of calcineurin 1)
- TNIP1 (TNFAIP3 interacting protein 1)
- PRSS23 (serine protease 23)
- PALLD (palladin, cytoskeletal associated protein)
- HMGA2 (high mobility group AT-hook 2)
- DUSP5 (dual specificity phosphatase 5)
- IGSF3 (immunoglobulin superfamily member 3)
- PROM1 (prominin 1)
- BIK (BCL2 interacting killer)
- ARL4C (ARF like GTPase 4C)

Decreased expression (32):
1060P11.3, A2M, ADIRF, BEX1, BPHL, C4BPA, CACNA2D2, CASP1, CAST, CHI3L1, CPA3, DMBT1, EDN1, GATA2, GPC3, INTS3, KAZN, LYZ, MAOA, MEIS2, NARF, NCAM1, NDNF, NEFH, PIK3C2B,
PPP1R3C, PRUNE2, PTGDS, PTP4A3, RCAN2, RPS4Y1, SFTPC
